Organism: Homo sapiens
Source: Harmonizome dataset Tahoe Therapeutics Tahoe 100M Perturbation Atlas
Set type: drug perturbation
Association: gene-drug perturbation associations by differential expression of gene following drug perturbation
Measurement: gene expression by RNA-seq

Increased expression (100):
CDH11 GDA KYNU PDE10A COL5A2 SAMD4A COL8A1 PDE4D PM20D1 EFNA5 DST TRIO MYOF HERC4 NAMPT LIMCH1 NEK7 RASSF8 SLC7A11 PDLIM5 ZEB2 TBXT ADGRD1 PTEN SMYD3
COL4A5 AGTPBP1 PBX1 NTN4 CSGALNACT1 MDM2 SRGAP1 TGFBI CD109 ASPH TXNRD1 CRIM1 LAMA1 ALPK2 SPOCK1 HDAC4 PALLD IGF1R PLCB1 RABGAP1L P3H2 OSMR AOPEP COL4A6 SPTBN1
CTIF EXOC4 IMMP2L SMAD2 GBE1 PDE1A MPP2 UTY PLCB4 ZC3HAV1 ABL2 INTS6 CDC42BPA NFX1 SORBS2 DGKD SNCA ELL2 ANK3 RPH3AL MBD5 PLEKHA5 TMX4 ADAMTS6 EPB41L3
CACNA2D3 ERC1 DISP1 DPYD TGFBR1 FLRT2 CHL1 PHF20 ENAH SPTAN1 RBMS3 ZCCHC7 MYPN SLC7A2 EXOC6B ATAD1 VPS13B SMOC1 PHLDB2 AFG2A STXBP5 ATXN1 ADGRB3 BCAR3 RAB3B

Decreased expression (100):
GAPDH, VIM, HSP90B1, TMSB10, PTMA, TPT1, HSP90AA1, RPS6, CD55, FTL, RPLP1, CXCL8, RPS8, NUCKS1, RPL35A, RPS24, RPL37A, RPS19, MCL1, PGK1, HSP90AB1, RPL12, RPS12, RPL31, RPS23,
PTPN12, RPL9, RPL19, STC1, RPLP2, HSPA5, PITPNC1, NAP1L1, B2M, S100A6, ENO1, RPLP0, NRCAM, HSPD1, RPL23, RPL26, RPS27A, S100A10, PKM, RPL34, RPS14, SEMA3A, EIF4A1, RPS3, RPS21,
RPL36A, GNAS, DOCK4, RPL7A, RPS25, ACTG1, RPS29, UBC, RPL37, RPS13, RPS17, CDH13, RGS2, FN1, RPL11, PABPC1, RPS16, HILPDA, CALM1, RBPJ, NDRG1, DPP10, KMT2E, TPI1, HLA-B,
SOX4, PDE3A, SPAG9, P4HB, ERO1A, PDIA3, RPS27, RACK1, CNOT2, PFN1, LMNA, RPL36, HLA-A, EIF1, UBA6, MT2A, NALF1, SRGN, DCBLD2, TM4SF1, RPL38, RPL32, FAM13A, LDHA, PLAUR

Gene set: Perindopril (erbumine)_NCI-H460
Perindopril (erbumine) perturbation in NCI-H460 cell line (Tahoe Therapeutics)
